Organism: Homo sapiens
Source: Enrichr library Gene Perturbations from GEO
Set type: genes differentially expressed after knockdown, knockout, mutation or overexpression of the named gene
Resource: http://www.ncbi.nlm.nih.gov/geo/

Up-regulated or higher (245):
ROPN1L STARD3NL MLLT11 ATP1B1 SH3TC2 TMEM71 FRMD6 GMFB RGS20 CLDN1 FAM234B PIM2 ZNF23 TGDS RBM24 GADD45A ITGBL1 SERTAD1 WBP2 LOC344967 ZNF702P MAOA PRDX4 NBPF22P FRS2
COX8C HBEGF EREG MARCHF4 PSG6 POLE3 PEAR1 DDAH1 TBCCD1 FLJ44124 C9orf72 ANAPC10 ZNF714 NCEH1 LOC653653 FURIN TMEM31 MCTP1 SPP1 ST8SIA6 ADRB2 SPX SCEL SPCS2 MEIOB
OSTM1 FSTL3 GPAT3 ETV4 SH2D1B GDF15 RND3 DNAJC3 SERPINB9 OR7E19P HSPA13 CPA4 PLA2G12A ABHD2 KBTBD8 GPX3 TMTC3 RCBTB2 TMEM145 ID2 STX11 JAG1 VCAN ZMIZ1 LOC645195
GPRC5A ITGB5 VLDLR CCNA1 SLCO1B3 SNCA CNTN1 SLIT2 USP53 ANKRD1 SOAT1 DKK1 SLC2A3 C3orf52 PTPN21 ARL14 ZNF542P TGM4 B3GNT1 GNPDA2 SLC10A5 CKB HCG4 POLR1F CITED2
TAGLN3 KIAA1191 TGM2 MPP4 RHEBL1 PSG1 RCN3 SH2D3A AOX1 MUC13 IL20RB TFRC LAMB3 MCAM DDIT3 SEMA3C DUSP6 C10orf55 COL12A1 ZNF804A RPS6KA1 ANO6 TMEM255A VSIR SERPINB7
PAG1 SGTB ATP10D HMOX1 LOC100134317 AEN GLT8D2 PGM5P2 RGS5 ANGPTL4 ICAM2 SCHIP1 STMN3 RPL34-DT HSPB8 SEMA7A ZNF699 SEMA3E MFSD2A BLVRB MIR520B BCL2L1 P3H2 PLPPR2 EMP1
OSGIN1 F2RL2 TMEFF2 S100A10 FERMT2 MIR193A LOC645261 AGR2 ANKRD13A POGLUT2 ADAM32 PTCH1 HAUS6 PLAU TFPI2 SERPINE1 SSTR5-AS1 EFR3B MRS2 RAB3B LIPH SNORD38B TUFT1 DOCK4 DAXX
CYP24A1 CCND1 ITGA2 PPM1E EPHA2 ADM LOXL2 GFPT2 SYTL2 PLAC8L1 DYRK4 MYEOV NIPAL1 TMEM40 EEIG2 LINC00472 GCLM TMOD2 SPRY4 RNF170 CALB2 TM4SF19 PI15 PLEKHA3 MGLL
SLC16A2 FAM222A-AS1 GEM SERPINI1 ELOVL2 HMOX2 HERPUD1 NT5E NCR3LG1 AREG STK40 GREB1L ARHGAP19 CEMIP2 SNAPC1 CALHM4 TFPI SH3RF1 IL1A TMEM45B PLK2 PROCR GAL CDH2 LARS2
MCOLN2 THBS1 SLC10A7 CRY1 ZNF781 EAF1 RPIA VTRNA1-3 RAP1GAP2 PCDHB6 ABHD5 KIF5C TRPC4 FJX1 EFEMP1 TPRG1L PSG5 TENT4B ELOVL4 SLC39A8

Down-regulated or lower (355):
AAGAB, AAR2, ABCA11P, ABR, ABRACL, ADA, AFG1L, AGBL2, AGO1, AGO4, AKTIP, ALDH3B2, ANK2, ANKRD52, AOAH, AP1S3, AP4E1, APEX1, ARL2, ARNT, ATF7, ATG10, ATG14, ATP8A1, ATXN7L3,
AXL, B4GALT6, BCKDK, BLOC1S5-TXNDC5, BMPR1A, BRCA1, BTBD1, C22orf46P, C2orf15, C6orf47, C7orf25, CALD1, CATSPER2P1, CCDC34, CCDC47, CCNG1, CDH7, CDK6, CDS1, CEACAM5, CEP162, CEP19, CFAP418, CHCHD4, CHD1L,
CHM, CHMP3, CIZ1, CLASP2, CNTRL, COIL, COPS2, CPE, CPM, CREB3L1, CRIPT, CTBP1-DT, CTDSPL, CTNNA1, CTR9, CYP1B1, CYP2C8, DCAF4, DCUN1D4, DDHD2, DDX60, DIAPH1, DICER1, DIXDC1, DNAJC28,
DRAM1, DSC2, DTWD2, DUS1L, DUT, EIF5A2, EIF6, ELMO2, ELMOD1, ELOA, ELP1, ENAH, EPB41L4A, ESYT1, EXTL2, EYA3, FAM114A2, FAM117B, FANCI, FAR2P1, FBXO21, FCHO2, FDPS, FERRY3, FGF1,
FIRRM, FNTB, FPGT-TNNI3K, FRA10AC1, FRG1, FRG1BP, FXYD3, FYCO1, GALNT1, GAPVD1, GATM, GBE1, GBP2, GGCX, GID8, GNAL, GOLGB1, GPD2, GPR137B, GPR160, GPT2, GSKIP, GYS1, H2AC14, H2BC12,
HACL1, HAT1, HCP5, HDDC2, HDGFL3, HIPK2, HIPK3, HMBS, HOXA2, HOXC5, HSD17B12, HSD17B6, ICMT, IFI44, IFI44L, IFIT2, IFIT3, IFITM10, IFT70B, IKZF2, IKZF4, IL1R1, IMPA2, INTS9, IQCB1,
ITGB8, ITPRIPL2, KBTBD7, KDELR3, KDM1B, KDM2B, KIAA0319L, KIF3B, KIT, KRCC1, LAMTOR2, LIN7C, LMNB1, LOC100049716, LONRF1, LRRC28, LRRIQ1, LZTFL1, MAN1A2, MAP1B, MARK2, MBNL1, MBNL3, MBOAT1, MBTD1,
MDM2, MED12, MEIOC, MFSD6, MIB1, MINDY2, MIRLET7A2, MOB1B, MOV10, MUC1, MYO3A, MYO5C, NAA60, NAALADL2, NARF, NBPF12, NCAPG2, NCOA1, NDUFB10, NEFH, NFIA, NHP2, NKAP, NKX2-1, NOA1,
NOL9, NREP, NUCLEOLIN, NUP160, OASL, OR8G1, OTUD4, OTUD6B, PAIP1, PASD1, PATJ, PBX2, PCCB, PCDH19, PCDHA6, PCGF6, PCP4L1, PDHB, PGAP2, PGLS, PHF11, PHF3, PIGB, PIGK, PIK3CB,
PKD1P1, PLEKHA1, PLEKHG1, PLPP3, PLPP6, POGLUT3, POMK, PPIL1, PPP1R2, PPP1R9A, PPP3CA, PSME3IP1, PTK7, R3HDM1, RAB1B, RAB1C, RABGAP1L, RAD51, RAP2A, RAPGEF2, RBPJ, REPS2, RETREG2, REV3L, RMND5A,
RNASE10, RNF10, RNF157, RNF38, ROCK2, RTF1, SAMD12, SAMD15, SATB1, SDAD1, SDC3, SEPTIN11, SERINC5, SERPINH1, SFXN2, SGPL1, SGPP2, SHQ1, SIMC1, SLAIN1, SLC16A13, SLC16A9, SLC24A1, SLC25A10, SLC27A2,
SLC30A1, SLC35B2, SLC35G1, SLC40A1, SLC9A7, SLU7, SMAD1, SMARCC2, SMPD2, SNAP29, SNORA70, SNX12, SOX2, SPAST, SPECC1L, SPG21, SRD5A3, SRP72, ST3GAL6, ST6GAL1, ST6GALNAC2, STK33, STK38, STYX, SUMF1,
SUSD1, SVIP, TAF15, TAF5L, TBC1D5, TCTA, TERF1, TESK2, TEX9, THNSL1, TLCD1, TLCD3A, TLCD4, TM4SF18, TMBIM4, TMEM184C, TMEM214, TMPO, TMT1A, TMTC4, TNFRSF21, TNFSF10, TOPORS, TP53I3, TRIM13,
TRIM44, TRMT6, TSGA13, TSPAN31, TUBGCP3, UBE2MP1, UBLCP1, UBXN2B, UPF2, USF3, USP12, USP25, VPS52, WDR45, WEE1, XPNPEP1, XPO4, YAF2, YARS1, ZC3HAV1L, ZFP69B, ZFP90, ZHX1-C8orf76, ZMAT1, ZMAT2,
ZMYM5, ZMYND11, ZNF514, ZNF594, ZNHIT6

Gene set: PTK7 knockdown human GSE50138 sample 1955
Study: GSE50138
